Gene set: GSE81193_3_v_4_irf3_mouse
Species: Mus musculus (genes given as human orthologs)
Database: Harmonizome dataset RummaGEO Gene Perturbation Signatures
Description: shluc+lps differentiated 3t3 l1 adipocytes passage 15 sample type control irf3 knockdown treated lps vs 2d differentiated 3t3 l1 adipocytes passage 15 sample type overexpression irf3 (RummaGEO, )
Study: GSE81193
Link: https://rummageo.com/term-search?q=GSE81193
Set type: gene perturbation
Association: gene-gene perturbation associations by differential expression of genes across RNA-seq samples from NCBI GEO
Measurement: gene expression by RNA-seq

Increased expression (72):
AGRN, ANKFY1, ARAP1, ATP10A, ATP8B2, B2M, CCND1, CMPK2, CNN2, COL16A1, CTSK, DCP2, EIF2AK2, EMP1, EMP2, EMP3, EZR, FBLN2, FLNA, GNAI3, HERC6, HEXB, HSPA5, IFIH1, IFIT2,
IGF2BP1, INPP4B, IRF7, LAMP1, LGALS1, LOXL3, LOXL4, MAP2, MAP2K1, MCM2, MESD, MITD1, NAB2, OLFML3, ORAI2, PARP12, PARP14, PDGFRB, PDLIM2, PLAC8, PPIB, PSMB10, RAP2C, RCN1, RIGI,
RPS18, RPS6KA3, RTP4, SC5D, SEMA3A, SLC29A1, SLC40A1, SLCO2B1, SP100, SPTAN1, STT3A, SWAP70, TDRD7, TOR1AIP2, TOR3A, TPM3, TTC23, TUBB, UQCC2, USP18, XAF1, ZC3HAV1

Decreased expression (1037):
ABCB9, ABCC3, ABCC4, ABCC5, ABCD4, ABCG1, ABHD5, ACAA1, ACKR5, ACO1, ACP5, ACRBP, ACSF2, ACSF3, ACSM3, ACSS3, ACTR2, ACVR1B, ADAM12, ADAMTS15, ADAMTS7, ADAT1, ADCK5, ADCY5, ADCYAP1R1,
ADORA1, AFF1, AFG3L2, AGAP3, AGGF1, AGMO, AGPAT5, AHCYL1, AJM1, AKAP5, AKAP8L, AKAP9, ALPK3, ALPL, AMER1, AMPD3, AMT, ANAPC7, ANGEL1, ANGPT2, ANKRD13B, ANKRD52, ANKRD61, ANKRD63, ANP32B,
ANP32E, ANXA11, AOC3, AOX1, AP1M1, AP1S3, APOC1, APOE, AQP11, AQP2, AQP3, ARFRP1, ARHGAP32, ARHGEF1, ARHGEF7, ARID1A, ARL8A, ARMCX4, ARMH3, ASAP2, ASCC1, ASPG, ASPNAT, ATAD2B, ATG14,
ATG4C, ATN1, ATOH7, ATOSA, ATP13A3, ATP2A3, ATP2B4, ATXN2, ATXN7, ATXN7L1, AUH, BACC1, BAG4, BAG6, BAHCC1, BANF1, BAZ1A, BBLN, BCAT2, BCL2L1, BCL3, BCL6, BCL9, BCL9L, BFAR,
BKGD, BLTP3B, BRD3, BRIX1, BRPF3, BTBD3, BTG1, C10orf90, C14orf180, C1orf35, C1QBP, C6orf136, CA5B, CACFD1, CACNA1I, CAMTA1, CAMTA2, CARD14, CASKIN2, CASP9, CASTOR2, CAV2, CBFA2T3, CBLB, CBR1,
CBR3, CCAR1, CCDC42, CCDC86, CCL2, CCL25, CD14, CDADC1, CDC37, CDHR3, CDK11B, CDK18, CDKN1A, CEBPA, CEBPD, CELA1, CELF3, CELSR3, CEP104, CEP131, CERS4, CERS6, CFAP141, CFB, CFD,
CGNL1, CHCHD6, CHD8, CHD9, CHDH, CHERP, CHI3L1, CHP2, CHRDL2, CHST1, CHST15, CISH, CLASRP, CLEC16A, CLIP3, CLU, CNKSR3, CNNM2, CNOT3, COL10A1, COL26A1, COL27A1, COMP, COPS6, CORO2A,
CORO7, COX11, CP, CPM, CPSF1, CR2, CRAT, CREBBP, CRTAC1, CRTC1, CSF2, CSF3, CSNK1G3, CST7, CTCFL, CTIF, CWC22, CX3CL1, CXCL12, CXCR6, CYB561, CYP2E1, CYP2F1, CYP39A1, CYP4X1,
DAG1, DAP, DBI, DCAKD, DCBLD1, DCUN1D3, DDAH1, DDHD1, DDX18, DDX3X, DDX47, DDX6, DENND4B, DEPTOR, DESI1, DGAT2, DGLUCY, DIAPH1, DIAPH2, DICER1, DNAJB2, DNAJB9, DNAJC30, DNAL1, DNHD1,
DNMT3A, DOCK4, DOCK9, DOLPP1, DOT1L, DPEP2, DQX1, DRAM1, DUSP16, DYNLL2, DYRK2, DYSF, EAF1, ECM1, EDNRA, EEIG1, EFCAB14, EFHD2, EIF3A, EIF4E3, EIF4EBP2, ELAVL1, ELK4, ELOVL3, EMC4,
ENTPD5, ENTPD7, EP300, EPB41, EPB41L1, EPB41L2, EPB41L5, EPPK1, ERCC3, ERCC4, ERI2, ERMP1, ESPNL, ETFA, ETV3, EXOC6B, FABP4, FAM110C, FAM13A, FAM193B, FAM194C, FAM219A, FAM222A, FAM50A, FANCC,
FAS, FBRS, FBXO45, FGA, FGD4, FGD6, FGF2, FGFR1, FGL1, FHIP1B, FHIP2B, FLRT1, FMO1, FMO2, FMO5, FNDC8, FOXB1, FOXJ3, FOXO1, FOXP4, FOXQ1, FRAT2, FTH1, FTO, FURIN,
FUS, FUT8, FYCO1, GAB1, GAB2, GABPB2, GABRE, GALC, GALNT15, GALR2, GAPDHS, GAS2L2, GCK, GCNT2, GDF5, GDF7, GDNF, GDPD2, GFI1B, GFOD2, GFPT1, GGA1, GGA3, GIGYF1, GIT2,
GLUL, GMCL1, GNB1, GNG12, GNG4, GNPAT, GNPTAB, GP1BA, GPAT4, GPD2, GPKOW, GPR68, GPRASP3, GPRC5B, GRAMD1A, GRAMD1B, GRAMD4, GREM2, GRHL1, GRHPR, GRIK5, GRK2, GTF3C2, GUSB, GYPC,
GYS1, H6PD, HACD2, HADH, HAPSTR1, HAS3, HCAR2, HECTD4, HELZ, HEXIM1, HIBADH, HIF3A, HIPK1, HIPK2, HIVEP3, HK2, HLCS, HMBOX1, HMGCL, HNRNPA2B1, HNRNPA3, HNRNPC, HNRNPD, HNRNPH3, HNRNPUL2,
HOXA3, HOXA5, HP, HPGDS, HPRT1, HPS5, HPX, HS6ST1, HSD17B4, HSP90AB1, HSPBAP1, HTRA3, HYCC2, IBSP, IDH3A, IDS, IER3, IFNGR1, IGF1R, IKBKB, IKBKE, IL13RA2, IL15RA, IL1A, IL1B,
IL2RA, IL36G, IL6R, ILDR1, IMPDH1, INF2, INO80D, INPP4A, INSIG2, INSR, INSYN2A, IP6K3, IQSEC1, IRAK1, IRF2, IRS1, ITGA6, ITGAE, ITPRID2, JAK3, JARID2, JMY, KANK1, KAT6A, KAT6B,
KCNJ14, KCNJ15, KCTD13, KCTD14, KDM6B, KDM7A, KDSR, KIAA1191, KICS2, KLHDC3, KLHDC7A, KLHL2, KMT2A, KMT2B, KMT2D, KRABD3, KRT36, KRT80, KRT9, KSR1, KTI12, LBP, LCMT2, LCN2, LDAH,
LDB3, LENG8, LGALS12, LIMCH1, LINGO4, LIPE, LNX2, LOC728743, LPGAT1, LPIN1, LRCH4, LRG1, LRIG3, LRRC45, LRRC58, LTBP3, LUC7L2, LY6H, MACROD1, MADD, MAMDC2, MAML1, MAN1A1, MAP2K3, MAP3K1,
MAP3K19, MAP3K6, MAP3K8, MAPK14, MAPK6, MARK2, MAST1, MAT2A, MATCAP1, MBD1, MBD6, MBTD1, MC2R, MC5R, MCPH1, MCRIP1, MDC1, MDH2, MED13L, MED15, MEF2A, MFSD11, MGAT5, MGLL, MICAL2,
MICAL3, MICALL1, MICOS10, MICU3, MIMS1, MLXIP, MMP27, MMP8, MMRN2, MNT, MORN3, MPP1, MPST, MPZL2, MROH2A, MRPL12, MRPL16, MRPS10, MRS2, MSH2, MSN, MTG1, MTUS1, MXD1, MXI1,
MYBBP1A, MYBPH, MYC, MYH7B, MYLK, MYLK2, MYO18A, MYO19, MYO1B, MYORG, NAA50, NAPSA, NAV1, NAV3, NBEAL2, NCBP2, NCOA6, NCOR1, NCOR2, NDRG3, NEB, NECTIN1, NECTIN2, NEK6, NEK9,
NELFCD, NFATC3, NFIA, NFIC, NFIX, NFKBIA, NFKBIB, NFKBIZ, NISCH, NKTR, NLRP3, NNAT, NOB1, NOCT, NOL10, NOL12, NOL4L, NOPCHAP1, NOS2, NPDC1, NPPA, NR1H2, NRBF2, NRCAM, NRIP1,
NSD3, NSFL1C, NT5C, NUCLEOLIN, NUDT16L1, NUDT4, NUS1, NXPE3, OCIAD2, OGDH, OIT3, OR2B11, OR4Q3, OR9A4, ORM1, OSBPL6, OSGIN1, OSMR, P2RX1, P2RX4, P2RY1, P3H2, PABIR1, PAN2, PANK1,
PAPOLB, PARM1, PARP16, PARVA, PBX4, PCCA, PCDHB14, PCDHGA11, PCDHGA12, PCDHGC3, PCDHGC4, PCDHGC5, PCED1A, PCGF2, PCNX1, PCYOX1, PDCD4, PDE4B, PDK2, PDZD2, PELI2, PELP1, PER1, PER2, PEX12,
PFDN2, PFKFB1, PFKFB3, PFKL, PGD, PI15, PI4K2A, PIGO, PIK3R1, PIK3R5, PIM1, PIP4K2B, PITPNA, PITPNB, PITPNM1, PITPNM2, PLAGL2, PLCB2, PLCB3, PLEKHA6, PLEKHM1, PLPP3, PLXND1, PMM1, PNPLA2,
POC1B, POGZ, POLDIP2, POLR2E, POLR3C, POM121C, POU6F1, PPARD, PPARGC1B, PPIP5K1, PPL, PPP1CB, PPP1R7, PPP3R1, PPRC1, PRAM1, PRDM11, PRDM9, PREPL, PRICKLE1, PRKAB2, PRKACA, PRKAG3, PRKAR2A, PRKCE,
PRLR, PRMT5, PROSER3, PROX2, PRPF3, PRR12, PRR5, PRRC2A, PRRC2B, PRRC2C, PRRG3, PSMC2, PSMD2, PSMD3, PSMD7, PTCH2, PTDSS2, PTGR3, PTPRA, PTRH1, PXDN, PXMP4, PXYLP1, QARS1, R3HDM1,
R3HDM4, RAB11B, RAB1A, RAB23, RAB6B, RAB7A, RAC3, RAD21, RADIL, RALGAPA2, RALGDS, RAPGEFL1, RASA2, RBBP6, RBM15, RBM33, RBM47, RCC1L, RCHY1, RDH16, REEP6, REL, RERE, RETN, RETSAT,
REXO5, RFESD, RGS16, RGS4, RHBDD2, RHBDF2, RHNO1, RHOBTB1, RHOBTB2, RHOF, RHOU, RIPOR1, RNASE12, RNASEK, RNF121, RNF122, RNF123, RNF144B, RNF149, RNF150, RNF24, RNF5, RNFT2, RPRD2, RPS16,
RPS27A, RRAS, RREB1, RRS1, RSF1, RTN4IP1, RTN4RL2, RUFY4, RWDD4, S100A16, S100A8, SAA4, SACK1A, SAFB2, SBNO2, SBSN, SCAF4, SCARB1, SCLY, SCMH1, SCNN1G, SCP2, SEC24A, SEC24C, SELE,
SEMA4A, SEMA4D, SEMA4G, SEMA6D, SENP2, SESN3, SETD1A, SETD2, SFT2D2, SFXN1, SGCB, SGSM2, SGTA, SH2B1, SH2B2, SH3BP4, SH3BP5, SH3PXD2B, SH3YL1, SIGLEC1, SIGMAR1, SIK2, SIN3A, SIPA1L3, SIRT4,
SLC10A6, SLC11A2, SLC12A5, SLC14A1, SLC15A3, SLC16A11, SLC16A13, SLC18B1, SLC19A1, SLC1A3, SLC24A1, SLC25A19, SLC25A22, SLC25A26, SLC25A33, SLC26A3, SLC31A1, SLC35A4, SLC35B4, SLC35C1, SLC35D1, SLC35E3, SLC35F3, SLC36A2, SLC38A12,
SLC39A14, SLC43A1, SLC45A4, SLC4A4, SLC52A2, SLC7A1, SLC7A6, SLC7A7, SLTM, SLX4, SMAD4, SMAP2, SMARCC1, SMARCD1, SMIM19, SNAP25, SNF8, SNRPD3, SNX17, SORBS1, SOX6, SP2, SPAAR, SPEN, SPOCK2,
SPRED2, SPTBN5, SRCAP, SRP68, SRRM1, SRRM2, SRSF2, SRSF4, ST3GAL1, ST3GAL5, ST6GALNAC2, STAMBP, STAU1, STEAP4, STK24, STK35, STK36, STK38L, STON1, STX1B, STX4, SUFU, SUGP1, SUSD6, SYN2,
SYNE2, SYNGAP1, SYNGR2, SYNPO, SYNRG, SYPL1, SYT14, SZT2, TAF11, TAF3, TARBP2, TARDBP, TBC1D14, TBC1D16, TBC1D21, TBX5, TCF7L1, TCF7L2, TCIM, TCP11L1, TCP11L2, TCTN2, TERF1, TET3, TFAP2A,
TFB2M, TFIP11, TFR2, TGFB1I1, TGFBR3, TGFBR3L, THBS2, THEM6, THRSP, TICAM1, TIMP4, TINCR, TLNRD1, TLR2, TM2D1, TM9SF4, TMCC3, TMDD1, TMEM131, TMEM131L, TMEM176A, TMEM176B, TMEM179, TMEM184B, TMEM220,
TMEM236, TMEM278, TMEM86B, TMOD1, TNFRSF1A, TNFRSF9, TNIP1, TNS1, TOB2, TOM1L2, TOP1, TP53, TP63, TPPP, TRAF5, TRAPPC6B, TREM2, TRERF1, TRIAP1, TRIB1, TRIM25, TRIM44, TRIM67, TRIP11, TRRAP,
TSLIG3A, TTC7B, TTLL12, TTYH3, TUBD1, TUBGCP3, TXN2, TXNRD2, UACA, UBE2A, UBE2K, UBE4A, UBN2, UBR3, UCHL5, UCP2, UGCG, ULK1, ULK3, USF3, USP12, USP28, UTP25, UVSSA, VAMP2,
VAMP5, VCF1, VCP, VIT, VKORC1, VKORC1L1, VSIG10L, VWA3A, VWA8, WBP11, WDFY3, WDR44, WDR59, WDR62, WDR83, WDR91, WNK4, WNT11, WNT2B, XBP1, XPNPEP3, XPO6, YARS1, YBX2, YLPM1,
YPEL3, YWHAE, YWHAG, ZAN, ZBTB16, ZBTB20, ZBTB21, ZBTB34, ZBTB37, ZBTB39, ZBTB42, ZBTB46, ZBTB7A, ZC3H12A, ZC3H12C, ZC3H13, ZC3H3, ZCCHC10, ZFP36, ZFP36L1, ZHX2, ZHX3, ZMIZ2, ZNF169, ZNF318,
ZNF326, ZNF362, ZNF385A, ZNF513, ZNF579, ZNF667, ZNF703, ZNF76, ZNF839, ZSCAN21, ZSWIM9, ZYG11A
